Genes Changed In Macrophages Vs Monocytes PMID28671693
Mus musculus, Enrichr library HDSigDB Mouse 2021

Study: PMID:28671693
Set type: gene signatures collected for Huntington's disease research
Resource: https://www.hdinhd.org/

Genes (651):
A2m, Abcg1, Abhd17c, Ace, Acot1, Acot13, Acp2, Acp5, Acsm5, Actl6a, Adam19, Adgrg1, Adgrg3, Adgrg5, Adora2a, Aff3, Agfg2, Ahctf1, Ahrr, Aifm2, Akap12, Akip1, Akirin2, Aldh1b1, Aldh1l2,
Aldh7a1, Als2cl, Amacr, Angptl6, Ank1, Ankdd1a, Ankrd29, Ap1s1, Apoc1, Apoc2l, Apoe, Areg, Arhgap23, Arid3b, Arl2, Arl4a, Arl5b, Armc9, Atf3, Atg2a, Atg4c, Atp2b1, AW551984, B3gnt5, B3gnt8,
B4gat1, Bach2, Bank1, Bbs12, Bbs5, Bhlhe41, Bik, Bola3, Bpnt1, Btg2, C1qa, C1qb, C1qc, C3, C9, Cad, Cadm1, Calhm6, Casz1, Cbarp, Cbfa2t3, Cbr1, Ccdc167, Ccdc183, Ccdc34,
Ccl20, Ccl22, Ccl4, Ccnd1, Ccnd2, Ccnh, Cd247, Cd274, Cd276, Cd300e, Cd55, Cd69, Cd7, Cd79b, Cd84, Cd93, Cdc14b, Cdc42ep2, Cdc42ep3, Cdc42ep4, Cdkn1c, Cdkn2d, Cdpf1, Celsr1, Cetn3,
Cfap161, Chchd6, Chd1, Chmp1b, Chrne, Cited4, Clk1, Clu, Cmklr1, Cnih3, Cntf, Col15a1, Col23a1, Col6a1, Col8a2, Colec12, Cpm, Creb5, Crem, Crybb1, Cryz, Csrnp1, Cth, Ctsb, Ctsd,
Ctsk, Ctsw, Cx3cr1, Cyb5a, Cyb5d1, Cygb, Cyp19a1, Cyp27b1, Cytip, Cytl1, Dapk2, Dars2, Ddit4, Dennd2c, Dennd3, Dhcr24, Dipk1a, Disp1, Dmpk, Dmwd, Dnah17, Dnmbp, Dnph1, Dnttip2, Dock3,
Dusp1, Dusp2, Dusp4, Dusp5, Dyrk4, Eaf1, Ece1, Ecm1, Edn1, Efcab12, Efnb2, Efr3b, Egln3, Egr1, Egr3, Ehd1, Eif1, Eif2ak3, Eif4e, Eme1, Emilin1, Epb41l1, Epha2, Erg28, Ermn,
Ets1, Etv3, Etv3l, Ext1, Ezr, F2r, Fabp3, Fabp5, Fads2, Fam117b, Fam131b, Fam13a, Fam222a, Fam50b, Fbp1, Fcmr, Ffar2, Ffar3, Fgfrl1, Fmnl1, Fmo4, Fos, Fosb, Fosl1, Fosl2,
Foxo1, Fpr-rs7, Fpr3, Frmd4a, Fuca1, Fzd4, G0s2, Gabarapl1, Gadd45b, Galm, Galnt12, Galnt3, Gatm, Gch1, Gfi1, Gimap7, Gimap8, Gins1, Gipr, Gjc2, Gk5, Gm2a, Golga7b, Got1, Gpcpd1,
Gpnmb, Gpr132, Gpr183, Gpr84, Gsto2, Gucy1a1, Gucy1b1, Gzf1, Hacd3, Haghl, Hbegf, Hcar2, Hcn3, Hecw2, Helz2, Hemk2, Hes1, Hip1r, Hmgcl, Hsd17b4, Hsd3b7, Hsh2d, Htra1, Id1, Idh1,
Ier2, Ier3, Iffo2, Ifi44l, Ifitm1, Ifitm2, Igf1, Il1a, Il1b, Il1r2, Il1rap, Il23a, Il3ra, Inhba, Ipcef1, Iqsec1, Irak2, Irf4, Irs2, Isg20, Itga2b, Itga3, Itgae, Itgb5, Itprip,
Jag1, Jam3, Jmjd1c, Jmy, Jpt2, Junb, Jund, Kbtbd8, Kcnj5, Kcp, Kdm6b, Khdrbs3, Kif18a, Klf12, Klf2, Klf4, Klf5, Klhdc8b, Klhl15, Klrd1, Lactb2, Lbh, Lcp2, Ldah, Lekr1,
Lif, Lima1, Lipa, Lman2l, Lmtk2, Loxl2, Lpar5, Lpcat1, Lpl, Lrp4, Lrp5, Lrrc4, Lxn, Lypd3, M1ap, Malt1, Manea, Mansc1, Maoa, Map2k3, Map3k8, Map7, Mapk7, Mapk8ip1, Marcksl1,
Mcl1, Med12l, Mef2d, Mefv, Meltf, Mfap3l, Mgam, Midn, Mipep, Mir221, Mir22hg, Mir23a, Mir29a, Mitf, Mllt11, Mlxipl, Mmp14, Mmp2, Mmp25, Mmp9, Mn1, Mrc1, Mreg, Mrm1, Mrpl17,
Mrpl35, Ms4a4a, Msh2, Msmo1, Mtus1, Mxd1, Myadm, Mybl1, Mylip, Myom2, Naf1, Nampt, Nceh1, Ndel1, Ndufa8, Ndufaf1, Neat1, Nedd9, Neo1, Nexn, Nfil3, Nfix, Nfkbid, Nfkbiz, Niban3,
Ninl, Nkd1, Nkx3-1, Nlgn3, Nlrp3, Nmnat1, Noct, Npr2, Nr1d1, Nr1h3, Nr4a1, Nr4a2, Nr4a3, Nrarp, Nrp1, Nrp2, Nt5dc2, Ntng2, Nuak2, Nudt12, Nudt6, Olfml2b, Olr1, Osgepl1, Osm,
Otoa, Otud1, P2ry12, P3h2, P3h4, P4ha2, Palld, Paqr8, Pck2, Pdcd1lg2, Pde1c, Pde2a, Pde4b, Pde4d, Pde4dip, Pdk4, Pdp2, Pdpn, Peli1, Peli2, Per2, Pex11a, Phactr1, Phkg1, Phlda2,
Phlda3, Phldb1, Pip5k1b, Pitpnm2, Pla2g7, Plaur, Plcb1, Plcxd2, Pld4, Plekha7, Plk2, Pltp, Plxna1, Plxna4, Pmaip1, Pmepa1, Pnp, Pnpla3, Pnpla8, Polr1f, Ppcdc, Ppfibp1, Ppif, Ppm1j, Ppp1r15a,
Ppp1r16b, Ppp1r3b, Prdx1, Prmt9, Prss36, Prxl2a, Psd3, Psmb5, Ptgfrn, Ptgr1, Ptgs2, Ptpro, Ptprs, Purb, Pxdc1, Rab13, Rab23, Rab37, Rab39b, Rab42, Rabgef1, Rad51ap1, Ranbp2, Rap1gap, Rara,
Rasal2, Rasgef1b, Rasgrf1, Rasgrp2, Rassf5, Rbks, Rec8, Relt, Rem2, Rgl1, Rgs1, Rgs2, Rhob, Rhoh, Ripk2, Ripor2, Rnase1, Rnasel, Rnu11, Rora, Rpp25, Rps6ka2, Rrp12, Runx1t1, Rybp,
Samd4b, Sardh, Schip1, Scnn1a, Sdhaf4, Selenop, Sell, Septin1, Septin10, Serpinb9h, Serpinh1, Setbp1, Sez6l, Sft2d3, Sh2d6, Sh3bp4, Sh3pxd2b, Shisal2a, Sik1, Sir2l1, Ski, Slamf8, Slc16a6, Slc1a3, Slc22a4,
Slc24a4, Slc25a20, Slc25a37, Slc29a3, Slc2a3, Slc2a5, Slc37a4, Slc38a1, Slc38a5, Slc38a6, Slc46a1, Slc47a1, Slc5a3, Slc7a5, Slc7a8, Slco2b1, Smad3, Smagp, Smco4, Smim5, Snai1, Snx24, Socs2, Sowahd, Sox6,
Spacdr, Spag1, Spag5, Spata13, Spib, Spns3, Spock2, Spp1, Spred1, St14, Stard13, Stard5, Stk17b, Stmn1, Stx11, Stx1a, Stxbp1, Syne2, Tagap, Tal1, Tamalin, Tbc1d16, Tbc1d7, Tcaf1, Tceal9,
Tdrkh, Tent5c, Tet2, Tex14, Tgif1, Thap2, Thbd, Tie1, Tifab, Tiparp, Tle3, Tmcc2, Tmem117, Tmem132a, Tmem154, Tmem176b, Tmem217, Tmem52b, Tmem53, Tmem71, Tmem8b, Tmigd3, Tnfaip3, Tnfaip8l2, Tnfrsf12a,
Tnfsf10, Tnfsf14, Tnfsf15, Tnfsf8, Tppp3, Traf4, Trem1, Trem2, Treml2, Trib1, Trib2, Trim32, Trim47, Trim58, Trim62, Trmt6, Tsc22d2, Tspan15, Tspan9, Tspoap1, Tspyl2, Ttc19, Ttc23, Tusc1, Txnrd3,
Ulk1, Unc13b, Upp1, Usp36, Vat1, Vegfa, Vegfb, Vipr1, Vps37b, Vsig4, Wee1, Wfs1, Wwtr1, Ypel5, Zap70, Zbp1, Zbtb12, Zbtb43, Zc3h12a, Zdbf2, Zeb1, Zfhx2, Zfp36, Zkscan3, Zscan20,
Zwint
